Gene set: CPC019 VCAP 24H-vorinostat-10.0
Species: Homo sapiens
Database: Enrichr library LINCS L1000 Chem Pert
Set type: genes differentially expressed after treatment with a drug or compound
Resource: https://clue.io/

Up-regulated or higher (137):
- ACAT2 (acetyl-CoA acetyltransferase 2)
- ACOX3 (acyl-CoA oxidase 3, pristanoyl)
- ACRV1 (acrosomal vesicle protein 1)
- ADH5 (alcohol dehydrogenase 5 (class III), chi polypeptide)
- AGPAT4 (1-acylglycerol-3-phosphate O-acyltransferase 4)
- AKR1C2 (aldo-keto reductase family 1 member C2)
- AKR1C3 (aldo-keto reductase family 1 member C3)
- AKR7A2 (aldo-keto reductase family 7 member A2)
- ALAS1 (5'-aminolevulinate synthase 1)
- ALDH7A1 (aldehyde dehydrogenase 7 family member A1)
- ALDOB (aldolase, fructose-bisphosphate B)
- ANK1 (ankyrin 1)
- APIP (APAF1 interacting protein)
- APLNR (apelin receptor)
- APLP1 (amyloid beta precursor like protein 1)
- APOE (apolipoprotein E)
- ARF3 (ARF GTPase 3)
- ARHGAP28 (Rho GTPase activating protein 28)
- ARID1A (AT-rich interaction domain 1A)
- ARPP19 (cAMP regulated phosphoprotein 19)
- ATP5MJ (ATP synthase membrane subunit j)
- ATP6V0E1 (ATPase H+ transporting V0 subunit e1)
- ATRX (ATRX chromatin remodeler)
- AURKA (aurora kinase A)
- AVP (arginine vasopressin)
- B4GALT3 (beta-1,4-galactosyltransferase 3)
- BAX (BCL2 associated X, apoptosis regulator)
- BEST2 (bestrophin 2)
- BMP15 (bone morphogenetic protein 15)
- C11orf71 (chromosome 11 open reading frame 71)
- C9orf40 (chromosome 9 open reading frame 40)
- CA12 (carbonic anhydrase 12)
- CA5BP1 (carbonic anhydrase 5B pseudogene 1)
- CACNA1I (calcium voltage-gated channel subunit alpha1 I)
- CACNB2 (calcium voltage-gated channel auxiliary subunit beta 2)
- CALCRL (calcitonin receptor like receptor)
- CAMKK2 (calcium/calmodulin dependent protein kinase kinase 2)
- CCDC144A (coiled-coil domain containing 144A)
- CCNA1 (cyclin A1)
- CCNA2 (cyclin A2)
- CDC14B (cell division cycle 14B)
- CHRDL1 (chordin like 1)
- CLEC16A (C-type lectin domain containing 16A)
- COL1A1 (collagen type I alpha 1 chain)
- CORO1A (coronin 1A)
- CREB3L1 (cAMP responsive element binding protein 3 like 1)
- CREBBP (CREB binding lysine acetyltransferase)
- CREBZF (CREB/ATF bZIP transcription factor)
- CTSS (cathepsin S)
- CYP2D6 (cytochrome P450 family 2 subfamily D member 6 (gene/pseudogene))
- DDX52 (DExD-box helicase 52)
- DHRS12 (dehydrogenase/reductase 12)
- DICER1 (dicer 1, ribonuclease III)
- DMTN (dematin actin binding protein)
- DNAH6 (dynein axonemal heavy chain 6)
- DNMT3L (DNA methyltransferase 3 like)
- DPM3 (dolichyl-phosphate mannosyltransferase subunit 3, regulatory)
- DR1 (down-regulator of transcription 1)
- DTL (denticleless E3 ubiquitin protein ligase adapter)
- EDDM3B (epididymal protein 3B)
- EDEM2 (ER degradation enhancing alpha-mannosidase like protein 2)
- EIF2D (eukaryotic translation initiation factor 2D)
- EMG1 (EMG1 N1-specific pseudouridine methyltransferase)
- ENPP1 (ectonucleotide pyrophosphatase/phosphodiesterase 1)
- EPB41L1 (erythrocyte membrane protein band 4.1 like 1)
- EPCAM (epithelial cell adhesion molecule)
- EPHA3 (EPH receptor A3)
- EPS8 (EGFR pathway substrate 8, signaling adaptor)
- ETF1 (eukaryotic translation termination factor 1)
- FAM168B (family with sequence similarity 168 member B)
- FAM234B (family with sequence similarity 234 member B)
- FAS (Fas cell surface death receptor)
- FOXC2 (forkhead box C2)
- FSHB (follicle stimulating hormone subunit beta)
- GDF10 (growth differentiation factor 10)
- GHR (growth hormone receptor)
- GLE1 (GLE1 RNA export mediator)
- GLRA3 (glycine receptor alpha 3)
- GNAI3 (G protein subunit alpha i3)
- GNAT1 (G protein subunit alpha transducin 1)
- GOLGA1 (golgin A1)
- GOLGB1 (golgin B1)
- GPD2 (glycerol-3-phosphate dehydrogenase 2)
- GSTZ1 (glutathione S-transferase zeta 1)
- GTF2E2 (general transcription factor IIE subunit 2)
- H2AX (H2A.X variant histone)
- HLA-DRA (major histocompatibility complex, class II, DR alpha)
- HSPH1 (heat shock protein family H (Hsp110) member 1)
- INPP1 (inositol polyphosphate-1-phosphatase)
- ITGB3 (integrin subunit beta 3)
- ITGB4 (integrin subunit beta 4)
- KAT7 (lysine acetyltransferase 7)
- KHDRBS3 (KH RNA binding domain containing, signal transduction associated 3)
- LAMA3 (laminin subunit alpha 3)
- LAMB4 (laminin subunit beta 4)
- LAP3 (leucine aminopeptidase 3)
- LGALS4 (galectin 4)
- MAP3K4 (mitogen-activated protein kinase kinase kinase 4)
- MELK (maternal embryonic leucine zipper kinase)
- NFIB (nuclear factor I B)
- NOTCH1 (notch receptor 1)
- NPBWR2 (neuropeptides B and W receptor 2)
- NPR2 (natriuretic peptide receptor 2)
- NR2F6 (nuclear receptor subfamily 2 group F member 6)
- OPRM1 (opioid receptor mu 1)
- OTUB1 (OTU deubiquitinase, ubiquitin aldehyde binding 1)
- PLPBP (pyridoxal phosphate binding protein)
- PLS1 (plastin 1)
- PMP22 (peripheral myelin protein 22)
- PMPCA (peptidase, mitochondrial processing subunit alpha)
- PNLIPRP2 (pancreatic lipase related protein 2 (gene/pseudogene))
- PPP1R16B (protein phosphatase 1 regulatory subunit 16B)
- PRCP (prolylcarboxypeptidase)
- PRKCQ (protein kinase C theta)
- PRY (PTPN13 like Y-linked)
- PTK2B (protein tyrosine kinase 2 beta)
- PTPRC (protein tyrosine phosphatase receptor type C)
- PTPRF (protein tyrosine phosphatase receptor type F)
- RAB3GAP2 (RAB3 GTPase activating non-catalytic protein subunit 2)
- RARB (retinoic acid receptor beta)
- RASA1 (RAS p21 protein activator 1)
- RFC5 (replication factor C subunit 5)
- RHOV (ras homolog family member V)
- RREB1 (ras responsive element binding protein 1)
- SLC17A7 (solute carrier family 17 member 7)
- SLC26A1 (solute carrier family 26 member 1)
- SLC2A6 (solute carrier family 2 member 6)
- SPAG7 (sperm associated antigen 7)
- SPP1 (secreted phosphoprotein 1)
- ST3GAL6 (ST3 beta-galactoside alpha-2,3-sialyltransferase 6)
- TMEM97 (transmembrane protein 97)
- TMT1A (thiol methyltransferase 1A)
- VWA7 (von Willebrand factor A domain containing 7)
- WASHC3 (WASH complex subunit 3)
- WWC2 (WW and C2 domain containing 2)
- ZNF410 (zinc finger protein 410)
- ZNF586 (zinc finger protein 586)

Down-regulated or lower (155):
ACOT7, ACSBG1, ACTB, ACTR5, ADD3, ADGRE3, ADGRE5, AKAP9, AKR7A3, AKT1, AMD1, AMH, ANKRD36BP2, ANXA2P3, APAF1, APOBEC1, ARMH3, ASGR1, ATOX1, ATP2A3, ATP7A, ATP8B2, AURKA, B3GALT1, BAD,
BLCAP, BLK, BMAL1, C2CD2, CACNG2, CADM4, CALY, CAMK2G, CAND1, CAPN6, CBX8, CCDC81, CCDC93, CD14, CD47, CDC42, CDHR5, CDKN1C, CDKN2D, CDV3, CES3, CHIC2, CLCA1, CLIC3, CNOT6,
CNPY2, COA1, CPSF7, CRIPT, CSPG5, CTNND1, CYP1A1, CYP2A7P1, DAXX, DCAF7, DDX43, DFFB, DIAPH1, DMAC2L, DNAJC9, DOK1, DOK4, DPT, DSP, DUSP3, DUSP4, EAF2, ECPAS, EED, EFCAB14,
EFHD1, EIF1, ELK4, EPRS1, ERLIN1, FBLN2, FBN1, FBXO11, FERMT2, FGFR2, FHL1, FTSJ1, G6PC2, GAR1, GDI2, GLOD4, GPATCH3, GPR161, GUCY1A2, HILPDA, HLA-DMA, HLA-DRA, HNRNPH3, HR44, HUWE1,
ICA1, KARS1, KCND3, KCNJ13, KCNJ14, KIAA0485, KNG1, KNL1, LILRB3, LINC01565, LSR, LYRM1, MFNG, MNAT1, MOG, MYBL2, MYL9, NFX1, NR2E1, NUP133, NUP210, NUP93, NUS1P3, OLFML2B, OXCT1,
P2RY13, PDE4DIP, PGRMC1, PRNP, PSMB1, RBM48, RECK, RFX5, SEC61A2, SHB, SMNDC1, SNRPD3, SNTB2, SPTAN1, STAT5B, TATDN2, TCF3, TG, TIMM17B, TOX4, TRAPPC6A, TRIB1, TUBB6, UBE3B, ULK2,
VPS72, YJU2, YRDC, ZC2HC1C, ZNF839
